# Diminazene-Aceturate

Organism: Homo sapiens
Source: Enrichr library LINCS L1000 Chem Pert Consensus Sigs
Set type: genes differentially expressed after treatment with a drug or compound
Resource: https://maayanlab.cloud/sigcom-lincs/#/Download

Up-regulated or higher (246):
AASDHPPT, ACAD8, ACKR3, ADIRF, AIM2, ALDH5A1, ALOX5, ANP32E, ANXA5, APBB2, APEX1, APOD, ARHGAP5, ARMC1, ARNT2, ATP5PD, BACH2, BANK1, CASP10, CAST, CBX1, CBX3, CCDC86, CCK, CCN2,
CCND2, CCP110, CCR7, CD200, CD40, CDC20, CDC45, CDC6, CDH1, CHAC1, CHEK1, CHN1, CLC, CNDP2, CNN2, COL10A1, COL11A1, COL4A3, COL5A2, CPA3, CPB1, CPS1, CREBBP, CTNNA2, CTSK,
CXCL10, CYP4B1, DAAM2, DCXR, DEFA5, DMD, DNA2, DNAJA3, DNAJC6, DUOX2, E2F2, EGFL6, EIF1AY, EIF2S3, ELANE, ELOVL5, ENPP1, ENPP2, ERBIN, FABP7, FAM111A, FBXO2, FEN1, FEZ1, FGFR1,
FGFR2, FGG, FKBP5, FOXN3, FOXO1, FTO, G0S2, G3BP1, GALC, GATA2, GGCT, GJA1, GMPR, GNAI1, GRIA2, GRP, GYG2, HAPLN1, HAT1, HEPH, HIRA, HMGB1, HMGN3, HNRNPA2B1, HSD17B4,
HSPA4, HSPA9, IFIT2, IFIT3, IFITM2, IKZF1, IL2RA, IRS2, ITGB1BP1, JCHAIN, JPT1, KDM5D, KRT14, KRT17, KRT19, KRT5, LAP3, LEF1, LMO4, LOX, LRRC40, LRRN3, LSAMP, LSM5, LYPLA1,
MCM2, MCM5, MDFIC, MEF2C, MET, METRN, MME, MMP10, MMP11, MMP12, MPO, MRPL58, MRPS7, MSH2, MSMB, MYBL1, MYH10, NCOA2, NR4A2, NTRK2, NUDC, NUP85, NUSAP1, OLFM4, ORC1,
OSBPL10, PAPSS1, PAX5, PCCB, PCOLCE, PELI1, PFKFB3, PFN2, PHF20, PNOC, POLR1E, PPIB, PPL, PPOX, PRDX2, PRG2, PRKD3, PRKDC, PRPSAP1, PSAT1, PSIP1, PSMD12, RANBP1, RBBP4, RBM34,
RCN2, REG1A, REG1B, REG3A, RGCC, RPS4Y1, RPS6KA2, RREB1, RRM1, RRM2, RRS1, RTF1, RTN3, SAP30, SCGB1D2, SCGB2A1, SCGB2A2, SCPEP1, SCRG1, SEC14L1, SEH1L, SEMA6A, SERPINA1, SERPINB9, SERPINI1,
SIK1, SLC16A5, SLC25A46, SLC2A1, SLC2A3, SLC2A5, SLC39A6, SNAP25, SNX1, SNX10, SORD, SOX9, SPON1, SRRM1, SST, STXBP6, SUPV3L1, TAGLN, TAL1, TBL1XR1, TCEA1, TCF12, TCN1, THY1, TM4SF4,
TMC5, TMEM47, TNS3, TOB1, TP63, TPK1, VCAN, VDAC1, VEZF1, VOPP1, VPREB3, VPS13C, VTCN1, WIF1, WSB1, ZBTB16, ZBTB18, ZC3H13, ZFP36L2, ZNF107, ZNF395

Down-regulated or lower (247):
SNCA, PI3, NT5DC2, MYCN, THBD, CXCL1, THBS4, MPPED2, SERPINB6, TSPAN1, DYNLL1, FAM171A1, P2RX4, REEP1, RELB, KDELR1, LAMP3, C3AR1, MZF1, STK10, PPP2R1A, COPE, CDH2, VLDLR, CTSA,
TTC9, KCTD12, TGM2, PLAT, CD151, EMP3, C7, SNRPB, MEA1, TGFBR2, KMT5B, DST, PHYH, CD58, JUNB, RBP4, PEG3, MAVS, RELN, PROM1, PIN1, PHLDA1, TYROBP, KHDRBS3, PDLIM3,
NRP1, RABAC1, ABCC3, NDUFA3, TLN1, SMTN, SLC26A2, GUK1, CXCL3, CHST7, TGFA, DEGS1, QSOX1, NDRG1, COLEC11, TREM1, LYZ, IL1RAP, CPVL, AKR1C2, SSBP2, ATP1A1, ELF5, CD44, RPP38,
IL32, MGAT4A, CLDN4, RETREG1, RRBP1, SLC37A4, ODAM, CNOT3, PILRB, BIK, CCL20, SNX7, HSPA2, UBE2M, ABCG1, OSMR, ENTPD5, AKR1C3, GIPC1, DLK1, S100A8, SOBP, DNM1L, PNPLA6, CILP,
RRAS, TARBP1, TBC1D8, UBE2S, TNFAIP3, PRKCH, GSN, GZMK, ACOX2, PTOV1, AKR1C1, ABCC5, PNMA2, CX3CR1, MEIS1, SLC25A11, SINHCAF, CLIP2, VCAM1, ANPEP, CST3, LZTS3, IL1B, INPP5A, MGLL,
APMAP, NFKB1, NR2F2, CCL5, SMAGP, CLEC7A, PCNA, ACADVL, AOX1, GPX3, RNF167, CCR1, COQ8A, HSPA14, LTBP3, TMEM230, SFRP1, ADAMTSL3, PRSS21, CRNKL1, PAN2, PLXNA2, ETHE1, NOS3, LIPG,
KIF1C, TRPM4, GRB14, CSTA, CLIC2, PRR5L, FIS1, KLRK1, CAPG, COG7, S100P, F2RL1, ZNF91, KRT23, TKTL1, BCL2A1, MGAT4B, MATN2, C2CD2, DNAJB6, PTPRD, AGAP1, TPCN1, CALB1, HMGCS1,
TRIP10, MS4A4A, TPST1, GNB2, ABHD17A, HCLS1, CALR, CAPNS1, DHRS7, TMEM259, SCNN1B, CYTH2, RBCK1, FHL1, SQLE, GFPT2, MMP9, RGS10, CYBA, GLIPR1, MKKS, HAMP, TLR4, AP1S2, ORMDL2,
WFDC2, PFKL, KLHDC3, CXCL2, NVL, AK1, COMMD3, SATB2, BTBD3, EPHX1, PEG10, ASAP2, NR1H2, PRNP, PTPRO, NDUFAF3, SERPINE2, KLF4, FBN2, TNFRSF11B, GATM, ZMAT3, MAF, TGFB1, PRMT1,
ATP2B4, PNKP, LYN, TAGLN2, TFPI, PPARG, AKR1B10, CD164, GUCY1A1, SCG5, FGL2, CD34, RBP1, TSPYL5, EIF5, SCD5, SVIL, PLBD1, TOR1B, HCK, PCSK6, ENTPD6
